Organism: Homo sapiens
Source: DSigDB
Evidence: expression signature from Connectivity Map microarrays

Down in HL60 cells (234):
PDIA3, CD55, CDC25A, LONP1, NOTCH2NLA, TTC1, EOLA2, ERI2, UAP1, CEBPZ, CHD1L, PABPN1, NDUFS8, ACOT7, PRR13, BAG6, EIF3K, MTMR4, IDH3G, DNM1L, TTC3, CAT, CCND3, NUDT1, RFC3,
SLC30A1, TMX1, AKIRIN1, PPP1R8, API5, SAR1B, TPGS2, TRAPPC4, CBFB, ABCB7, SUMO2, XYLT1, RPL36AL, HMGN1, EDF1, HSP90AA1, PQBP1, STXBP2, TM9SF1, NAXD, LEPROT, EDRF1, SNUPN, HLA-B, FXR1,
UBE2E1, SDHA, MBP, CADM1, ROCK2, PRPF4, PUM2, CIAO1, SKAP2, USP25, GTF2H5, ABHD10, PPIG, INTS8, SART3, EXO1, DLD, EIF5, ATP5MG, LST1, SAMM50, ELP1, HCLS1, ILF3, SPI1,
SDR39U1, LYSET, REXO2, GTF3A, RABGAP1L, AGPAT5, MSH6, FARSA, RHOQ, TUBB4B, GPI, MZT2A, NBR1, CENPF, MRPL48, KRR1, LRPPRC, RPS27L, HARS1, ARF4, MRPL20, EIPR1, NUCB2, SRP72, GNAI3,
PTDSS1, OLA1, PSMB6, TXNIP, UBC, REPIN1, DDX24, ACOT13, MRPS18A, TERT, WASHC2C, CNOT1, MYB, RPS26P11, RNF187, ARCN1, ANXA2, HDAC1, DOCK2, ARID1A, MZT2B, ATP6V0B, TCOF1, DBI, SEC24C,
MIS18A, ERCC3, HRAS, CEP57, TMEM106B, ZC3H13, RPL35, CTBP1, CMC4, CNBP, PPP6R1, PCM1, PGK1, NFIL3, LAMP1, SPEN, EIF3D, CNOT7, RPL41, GSPT1, BCL2L2-PABPN1, TAX1BP1, WDR82, SRSF3, NASP,
CSNK1A1, WASHC2A, PDXDC1, NCAPG, NIT2, TUBG1, LOC100996747, RPA1, SNRPB, RAB4A, CTSC, TCP1, PSMB1, SSR1, VAMP7, SNORA29, DDX3X, VAMP8, TFRC, RPS17, DIAPH2, PSMD4, UROS, GUK1, CCT3,
ATP5MJ, NME1, GIGYF2, LPIN1, DDX52, SUPT20H, AK2, PPP1CA, TMF1, TTC3P1, MIR3656, AKAP1, SF3B1, AP2S1, ID2, COMMD9, PAFAH1B3, TDP2, KHNYN, AGO3, COX4I1, MAPK6, LOC100272216, PPIF, ELAC2,
FOXM1, TIAL1, NDUFB1, HYPK, CUL3, ADIPOR1, RCHY1, HMGB1, NDUFAB1, RAC1, TOMM20, RPS26, IGFBP7, BPTF, SRRT, TRGC2, SETD5, SSBP1, EOLA1, SPHAR, NUCLEOLIN, DTL, MRPL4, PDS5A, MDH2,
EXOC1, RTN4, FUT4, RAP1GDS1, DHX15, SUPV3L1, TARP, MIR4691, GATA2

Compound: baclofen
